Gene list: GRM5
Species: Homo sapiens
Database: Harmonizome dataset LINCS L1000 CMAP CRISPR Knockout Consensus Signatures
Description: glutamate receptor, metabotropic 5. This gene encodes a member of the G-protein coupled receptor 3 protein family. The encoded protein is a metabatropic glutamate receptor, whose signaling activates a phosphatidylinositol-calcium second messenger system. This protein may be involved in the regulation of neural network activity and synaptic plasticity. Glutamatergic neurotransmission is involved in most aspects of normal brain function and can be perturbed in many neuropathologic conditions. A pseudogene of this gene has been defined on chromosome 11. Alternative splicing results in multiple transcript variants. [provided by RefSeq, May 2014] (NCBI Entrez Gene Database, 2915)
Link: https://ncbi.nlm.nih.gov/gene/2915
Set type: gene perturbation
Association: gene-gene associations by differential expression of gene A following perturbation of gene B
Measurement: gene expression by L1000 assay

Increased expression (249):
POSTN, RPS4Y1, TFF1, EIF1AY, KDM5D, COL3A1, MB, ALOX5AP, TYRP1, SRD5A1, ACTG2, FCGBP, LUM, HPGD, DDX3Y, MLPH, KRT19, RNPS1, TNNC1, MYBPC1, ACTC1, ETFB, MCM5, ACTA1, GSTT1,
HDAC1, AURKB, DES, AK1, ACTA2, OLFM1, COL6A3, FABP7, SERPINF1, ENPP2, BIRC5, TCTA, LYZ, NFATC3, TNNC2, PLA2G2A, PDE4B, APOBEC3B, PCNA, MUC5B, PCOLCE2, CKM, TTN, ZIC1, CHKB,
COL5A1, CRABP2, S100A7, AKAP8, CCL5, RFC2, PDE4DIP, PDLIM3, UQCR10, NES, C1S, KRT15, ADO, MYL1, SYNM, CCND1, CRABP1, MOXD1, SPINK5, TMEM14A, TMEM158, MYH2, PGC, GINS2, FRS2,
EXT1, VPS72, XRCC6, SAMM50, MCM2, RANBP1, LGALS4, HLA-DPA1, CREB3L1, AGR2, ALDOA, RHOBTB3, CSRP3, ASS1, CALB2, TXLNA, LPCAT1, OLFML3, MEN1, FERMT1, CNN1, EPB41L3, SLN, PAFAH1B1, PRL,
LIG1, ACOX2, PDE4D, HOOK2, CETN2, RFC5, MYL2, PSMB3, CRISPLD2, TIMM22, RARRES2, CDK1, SELENBP1, KLHL41, RHOF, TPI1, AKR7A2, DUSP2, HMGB2, ETS1, PACSIN2, SOSTDC1, PRKD3, SRC, LASP1,
AKR1B10, GLS, C1R, CX3CR1, SLC25A1, TAGLN, CYP1B1, CXCL5, PMEL, MFAP2, GSTP1, BTK, A2M, CCL4, PSRC1, IRS1, THBS2, IFITM3, LAMA2, PYCARD, HAUS7, DHRS11, HSPB7, MMP3, NEFH,
IKBKE, CKAP4, TNNT1, IRAK1, FANCL, AUNIP, RELN, UBE2C, TRIP13, AURKA, CALML5, LAGE3, PRMT1, DIPK1A, RTCB, ANOS1, LRRN3, PCSK1N, CHEK2, TSPAN8, AP1M2, GAS1, SLC16A6, TOX, DENND2B,
FBLN1, CD8A, VPS45, PIMREG, TMEM45A, GALNT12, TK1, GAS2, LTF, CES1, RAB25, PYGM, ATP1A2, PRKY, DCN, TUBB2B, POLD1, SRPX, CLCA1, NELL2, COL1A2, NKG7, SORBS1, LCN2, MXRA7,
YEATS4, RTN1, ENO2, NUSAP1, ZEB2, DLGAP5, CDCA3, TNNI2, DCTD, SUB1, RPL10, CYB561, FHL1, RAD51, STAT5A, RAB27A, RNASEH2A, HLA-F-AS1, PDZK1IP1, LCK, EDF1, USP9Y, LDB3, PLEKHA5, ORC1,
GOLM1, FHOD3, MFAP4, NBL1, PAFAH1B3, SULF1, CD248, DCAF16, KRT16, CEMIP, LOXL1, PLAT, BIN1, ATP1A1, MFAP5, HOPX, ANXA9, LMOD1, LY6D, ALDH1A2, ADAMTS2, TWIST1, EGR2, ATP8A1

Decreased expression (250):
DNAJA3, SLC38A2, ADIRF, CHIC2, CA2, TFPI2, SLC30A1, EIF5A, EGR1, IL6ST, CD55, PLIN2, ZBTB18, PLAAT3, ELOVL5, RBM34, CCNG2, NEAT1, TMT1A, LEPROT, XIC, H2AC6, SC5D, TRIM22, CNIH4,
PDGFC, FN1, RPS26, ANXA1, F2RL1, ADM, GEM, AFF1, HOXC6, NUDT9, DNAJB9, AKR1C3, DHRS2, OPN3, SLC38A1, SERPINA1, SLC20A1, HMGA1, PRRG1, LXN, BTG2, TSC22D1, PCMTD2, TNFSF10, STC2,
COL4A5, DUSP4, LIMS1, SYT1, CLGN, IPO13, GNAS, STOM, TMED5, ADD3, PTK2B, FNDC3B, LARP6, AREG, LRRC17, GADD45A, PTP4A1, MPO, IFI44L, TPP1, PGGHG, KHDRBS3, NT5E, IGFBP5, FAM13A,
H1-2, SELL, WDR26, BTG1, DNAJA1, NRGN, ARHGAP29, DEPP1, SNHG32, NUPR1, PPBP, GLDC, H1-10, SEL1L, PERP, HECA, PLAAT4, PNRC1, CSNK1A1, LRIG1, ZYX, SLC16A4, DDX3X, H2AZ2, TSPAN13,
TMEM41B, CFI, ATP6V1C1, MAP7, SERINC5, TRAM1, PDGFA, ZBTB16, SQOR, ANPEP, SCPEP1, PIK3CA, MRPL18, TFPI, SLC31A2, CTSC, RAP1GAP2, FRY, DCK, HOXC10, IFIT1, MFSD1, NFIL3, SAT1, CLC,
GANAB, PMAIP1, TOMM20, MT1M, NPY1R, ASRGL1, KDM7A, IPO7, VEGFC, VAV3, RNF44, EIF4G1, TSPAN5, ARMCX3, MIR22HG, RAB29, LMBRD1, GRB7, UCP2, WAC, SGK1, KLHL24, HILPDA, ATF3, SORL1,
DDIT3, PAK1, SWAP70, HERPUD1, HSPA1A, APOD, USP33, RRAGD, DGKA, CXCL10, LYN, RFNG, GPX1, CADM1, SEC14L1, AHNAK, CRISP3, RNF167, AMIGO2, C3, RNF111, DAPK1, CTSV, SMC1A, ATP1B1,
MET, ALDH2, DENND5A, UPK1B, ANKRD6, MAP2K1, HSPB1, MRPS33, CNOT4, ALCAM, FOXG1, CXCL11, PTK2, RND3, TSC22D2, GSPT2, MS4A3, FIS1, USO1, ANXA3, DNALI1, NPTN, CD59, MERTK, TFRC,
GLRX, GPR37, FLRT3, CTBS, VPS13C, ACVR1, FYB1, YPEL5, ST6GAL1, NEDD4, SCAF8, RIDA, RSAD2, SFRP1, BCL6, RRAGA, NSA2, MAP1LC3B, LRRFIP1, TBL1XR1, CALM3, SERINC1, ERG, TIPARP, H1-0,
IRF7, CNIH1, HEXB, CD9, TFEC, ATP6V1A, PXDC1, CORO1C, CSPP1, NELL1, NCF2, IARS2, SOX4, NPIPB3, MAST4, TMEM135, H2BC5, SPTSSA, SLC15A2, ELL2, SLC3A1, SALL1, TOB1, ADAMTS1, BAZ2B
